Organism: Homo sapiens
Source: Harmonizome dataset CMAP Signatures of Differentially Expressed Genes for Small Molecules
Set type: small molecule perturbation
Association: gene-small molecule associations by differential expression of gene following small molecule perturbation
Measurement: gene expression by microarray

Increased expression (99):
CHST5, BAIAP3, MUC5AC, CDKN1C, WIPI2, RNF208, ARHGEF17, FOLH1, NFATC1, DIO3, KLHL25, TBC1D30, MUC2, FBXO41, PIDD1, EFEMP2, USP46, OLFML2B, OSGIN2, CACNB2, CEL, NPIPB3, GPM6A, BMPR1B, SH3TC1,
PRAMEF12, ATOSB, IQSEC2, SLC13A3, RETREG1, ASPHD1, NPR2, ARSD, AKAP1, PPIL2, POU2F3, PRY, GGT1, DNAJC16, SLC15A2, CAMK4, PRR5, BFSP1, TNPO2, TCP10L3, PGLYRP4, ADCY1, RANBP1, PLCB1, IQCC,
CASP10, LY6D, FBXO31, KIAA0319L, SPPL2B, LRCH4, KAT8, CPZ, RHAG, DKFZP434C153, TMPRSS11D, BEGAIN, SNCB, CTIF, LOC390998, NAGPA, PHOX2B, TBX2, SLC12A5, DHRS12, TNFRSF25, PASK, NTRK2, ICOSLG, FLOT1,
ACTN2, CPA2, FUBP1, SRSF7, DOCK6, ALOXE3, WIZ, CLPS, DZIP1, STOML1, LIME1, PRDX2, KMT2A, NOTCH4, SMO, CEBPA, ZNF639, CDK20, CLEC4E, ACOX3, TRAF3IP2, LAMP1, IRF2BP1, TRIM3

Decreased expression (97):
- LDAF1 (lipid droplet assembly factor 1)
- GSTM5 (glutathione S-transferase mu 5)
- ENTPD5 (ectonucleoside triphosphate diphosphohydrolase 5)
- SUV39H2 (SUV39H2 histone lysine methyltransferase)
- FER (FER tyrosine kinase)
- SPACA9 (sperm acrosome associated 9)
- ERCC4 (ERCC excision repair 4, endonuclease catalytic subunit)
- GABRA2 (gamma-aminobutyric acid type A receptor subunit alpha2)
- RABL6 (RAB, member RAS oncogene family like 6)
- IFI6 (interferon alpha inducible protein 6)
- PDE5A (phosphodiesterase 5A)
- EIF2S3 (eukaryotic translation initiation factor 2 subunit gamma)
- TEAD1 (TEA domain transcription factor 1)
- DEPDC1 (DEP domain containing 1)
- PDP1 (pyruvate dehydrogenase phosphatase catalytic subunit 1)
- MED18 (mediator complex subunit 18)
- XRCC2 (X-ray repair cross complementing 2)
- ATP8B1 (ATPase phospholipid transporting 8B1)
- RABEP1 (rabaptin, RAB GTPase binding effector protein 1)
- C1orf105 (chromosome 1 open reading frame 105)
- RFX7 (regulatory factor X7)
- APOL6 (apolipoprotein L6)
- ZNF669 (zinc finger protein 669)
- ZNF711 (ZFX family zinc finger ZNF711)
- TET3 (tet methylcytosine dioxygenase 3)
- COMMD10 (COMM domain containing 10)
- RNF126P1 (ring finger protein 126 pseudogene 1)
- GINS4 (GINS complex subunit 4)
- HP1BP3 (heterochromatin protein 1 binding protein 3)
- GUSBP3 (GUSB pseudogene 3)
- H4C3 (H4 clustered histone 3)
- MAGEA6 (MAGE family member A6)
- C1orf54 (chromosome 1 open reading frame 54)
- PRSS53 (serine protease 53)
- PLEKHA2 (pleckstrin homology domain containing A2)
- ERO1B (endoplasmic reticulum oxidoreductase 1 beta)
- TGFBRAP1 (transforming growth factor beta receptor associated protein 1)
- GNA13 (G protein subunit alpha 13)
- GATC (glutamyl-tRNA amidotransferase subunit C)
- EPHA7 (EPH receptor A7)
- METTL16 (methyltransferase 16, RNA N6-adenosine)
- TANC2 (tetratricopeptide repeat, ankyrin repeat and coiled-coil containing 2)
- ZNF652 (zinc finger protein 652)
- TEP1 (telomerase associated protein 1)
- PRKAB2 (protein kinase AMP-activated non-catalytic subunit beta 2)
- CHM (CHM Rab escort protein)
- OSBP2 (oxysterol binding protein 2)
- YPEL1 (yippee like 1)
- ELP6 (elongator acetyltransferase complex subunit 6)
- ABHD17B (abhydrolase domain containing 17B, depalmitoylase)
- IFIT2 (interferon induced protein with tetratricopeptide repeats 2)
- SCUBE3 (signal peptide, CUB domain and EGF like domain containing 3)
- OSMR (oncostatin M receptor)
- DDX6 (DEAD-box helicase 6)
- SNRPN (small nuclear ribonucleoprotein polypeptide N)
- SUZ12P1 (SUZ12 pseudogene 1)
- RASSF8 (Ras association domain family member 8)
- SLC6A20 (solute carrier family 6 member 20)
- FAABTP (fatty acid amide binding transmembrane protein)
- ZNF253 (zinc finger protein 253)
- TIMM50 (translocase of inner mitochondrial membrane 50)
- BCL11B (BCL11 transcription factor B)
- SLC9A7 (solute carrier family 9 member A7)
- CRMP1 (collapsin response mediator protein 1)
- PRRG4 (proline rich and Gla domain 4)
- CREB5 (cAMP responsive element binding protein 5)
- KIRREL1 (kirre like nephrin family adhesion molecule 1)
- PTPRS (protein tyrosine phosphatase receptor type S)
- EDIL3 (EGF like and discoidin domains 3)
- TMEM209 (transmembrane protein 209)
- GTF2A1 (general transcription factor IIA subunit 1)
- ATAD5 (ATPase family AAA domain containing 5)
- CARF (calcium responsive transcription factor)
- TNFSF15 (TNF superfamily member 15)
- H1-4 (H1.4 linker histone, cluster member)
- CCDC186 (coiled-coil domain containing 186)
- PRR14L (proline rich 14 like)
- TRIM45 (tripartite motif containing 45)
- ABHD18 (abhydrolase domain containing 18)
- DBF4B (DBF4B-CDC7 kinase regulatory subunit)
- H1-3 (H1.3 linker histone, cluster member)
- LRRC37A3 (leucine rich repeat containing 37 member A3)
- CDH7 (cadherin 7)
- DENND5B (DENN domain containing 5B)
- UBE2W (ubiquitin conjugating enzyme E2 W)
- LIPG (lipase G, endothelial type)
- HOXC11 (homeobox C11)
- TIPRL (TOR signaling pathway regulator)
- PDE8B (phosphodiesterase 8B)
- POLH (DNA polymerase eta)
- PIN1P1 (peptidylprolyl cis/trans isomerase, NIMA-interacting 1 pseudogene 1)
- CD53 (CD53 molecule)
- CDK6 (cyclin dependent kinase 6)
- GLB1L (galactosidase beta 1 like)
- DAPP1 (dual adaptor of phosphotyrosine and 3-phosphoinositides 1)
- SMG1 (SMG1 nonsense mediated mRNA decay associated PI3K related kinase)
- CGREF1 (cell growth regulator with EF-hand domain 1)

Gene set: dicoumarol-4323
